Organism: Homo sapiens
Source: Enrichr library LINCS L1000 Chem Pert
Set type: genes differentially expressed after treatment with a drug or compound
Resource: https://clue.io/

Up-regulated or higher (43):
- DTX3 (deltex E3 ubiquitin ligase 3)
- FOXC2 (forkhead box C2)
- IQGAP1 (IQ motif containing GTPase activating protein 1)
- CALCRL (calcitonin receptor like receptor)
- FH (fumarate hydratase)
- ARHGAP22 (Rho GTPase activating protein 22)
- HSPH1 (heat shock protein family H (Hsp110) member 1)
- SMC1A (structural maintenance of chromosomes 1A)
- CEP97 (centrosomal protein 97)
- NR0B2 (nuclear receptor subfamily 0 group B member 2)
- UBR5 (ubiquitin protein ligase E3 component n-recognin 5)
- CRISP3 (cysteine rich secretory protein 3)
- BSPRY (B-box and SPRY domain containing)
- XPNPEP2 (X-prolyl aminopeptidase 2)
- CLEC16A (C-type lectin domain containing 16A)
- AGRN (agrin)
- DDR1 (discoidin domain receptor tyrosine kinase 1)
- ZNF148 (zinc finger protein 148)
- TBC1D1 (TBC1 domain family member 1)
- FBXO9 (F-box protein 9)
- TJAP1 (tight junction associated protein 1)
- CEP104 (centrosomal protein 104)
- PTK2B (protein tyrosine kinase 2 beta)
- NR0B1 (nuclear receptor subfamily 0 group B member 1)
- CDKN1A (cyclin dependent kinase inhibitor 1A)
- HSP90B1 (heat shock protein 90 beta family member 1)
- CYB561 (cytochrome b561)
- IGHM (immunoglobulin heavy constant mu)
- CORO1A (coronin 1A)
- AMZ2 (archaelysin family metallopeptidase 2)
- PHGDH (phosphoglycerate dehydrogenase)
- SYNGR3 (synaptogyrin 3)
- NRL (neural retina leucine zipper)
- DMP1 (dentin matrix acidic phosphoprotein 1)
- DICER1 (dicer 1, ribonuclease III)
- HOXD9 (homeobox D9)
- MELK (maternal embryonic leucine zipper kinase)
- AKAP13 (A-kinase anchoring protein 13)
- RECK (reversion inducing cysteine rich protein with kazal motifs)
- CYP1A2 (cytochrome P450 family 1 subfamily A member 2)
- ARHGAP19 (Rho GTPase activating protein 19)
- NREP (neuronal regeneration related protein)
- TIMM9 (translocase of inner mitochondrial membrane 9)

Down-regulated or lower (40):
ABCA6, ACSBG1, ADH5, AKIRIN2-AS1, AKR1A1, AKT1, AMDHD2, AP3D1, APMAP, APPBP2, ATP2B2, BCL7A, CARMIL1, CD163, CD320, CDC14B, CDKN2D, CHN2, COPS8, DHRS9, EGFR, EIF2B3, EIF3M, ENPP1, FERMT2,
GPRASP3, HLA-DRA, HTR5A, NALF2, NMT1, OXCT1, TOMM70, USP22, ZNF783, ZNF79, ZNHIT2, ZNHIT3, ZNHIT6, ZSCAN12, ZYX

Set: CPC015 A375 6H-sappanone a trimethyl ether-10.0
